# CPC002 PC3 6H-api-2-10.0

Organism: Homo sapiens
Source: Enrichr library LINCS L1000 Chem Pert
Set type: genes differentially expressed after treatment with a drug or compound
Resource: https://clue.io/

Up-regulated or higher (99):
ACO2, ACTG1, ADAM11, ADCYAP1, ADH5, ADRA2A, AGO2, AKR1B1, AMACR, AMDHD2, ANGPTL2, AP2S1, AP3S2, APEH, APOE, AQP1, ARHGEF3, ARID5A, ARID5B, ASRGL1, ATG9A, ATP1A1, ATP2B1, AURKA, BHLHE40,
C5, CARMIL1, CASP6, CCHCR1, CCL25, CCND3, CDC25B, CDH3, CDHR1, CELF3, CENPS, CEP76, CFH, CLPTM1, COL8A2, CORIN, CREB3L1, CROCC, DLEC1, DNAI2, DPM2, DPYSL3, EIF4A1, ENTREP3, EPOR,
ERLIN1, ESR1, EXTL3, FBXL12, FCER1G, FLAD1, FOXC2, FOXO1, GART, GOLGA2, GOLPH3L, GPC1, GZMA, H4C4, HLF, HNF4G, HNRNPAB, HSD17B11, HSF1, JPT2, KAT6A, LRPAP1, MAIP1, MNAT1, NALF2,
NFATC3, NOS3, NPC1, OGFOD3, PKP3, POLD4, PPIL2, PTK2B, RAD51C, RBM15B, RRP8, S100A13, SLC27A3, SMNDC1, SNCA, SPEN, SYNGR3, TAF4, TMEM97, TOMM70, TRIM13, UBE2C, UBQLN2, URI1

Down-regulated or lower (27):
CDKL3, ALDH9A1, CALCRL, ID4, PRDM4, IGHM, DR1, ZNHIT6, MARCKS, KCNK7, OR10J1, TRIM2, ITGB5, PLXNB2, CLEC1B, LHCGR, CENPQ, ITIH4, HSPH1, PRDM2, ID3, NR4A2, PTMA, ZNF79, HSPA13,
CAPN3, ALDOA
